# miR-146a Emu-Myc 146a tumor cells Knockout GSE67113

Organism: Mus musculus
Source: Enrichr library RNA-Seq Disease Gene and Drug Signatures from GEO
Set type: genes differentially expressed between conditions of a GEO RNA-seq study
Resource: http://www.ncbi.nlm.nih.gov/geo/

Up-regulated or higher (498):
Bltp1, 5031439G07Rik, Acin1, Acsl5, Actg1, Actr3, Ago2, Ahctf1, Ahnak, Akap8, Akt1, Aldh2, Ankrd11, Ankrd13b, Anp32b, Anp32e, Api5, Apobec3, Apoe, Arglu1, Arhgdia, Arid2, Arpc2, Ass1, Atad3a,
Atf4, Atg2b, Atp13a1, Atp13a2, Atp1a1, Atp2a2, Atp2a3, Atp5f1a, Atp5f1b, Atrx, B2m, Baz1a, Baz1b, Bcap29, Bclaf1, Blk, Brd2, Bri3bp, Bzw1, Bzw2, C1qbp, Calm1, Calr, Canx, Caprin1,
Cbx5, Ccdc50, Ccna2, Ccnd1, Ccnl1, Cct2, Cct3, Cct4, Cct5, Cd19, Cd22, Cd24a, Cd37, Cd74, Cd79a, Cd79b, Cdca7l, Cdk2ap1, Cdv3, Celf1, Cep85, Cers2, Cfl1, Chd4, Chd9,
Chst3, Cluh, Cmah, Cnbp, Cnot1, Cotl1, Cpsf1, Cpsf6, Crip1, Csnk1a1, Ctsb, Ctsd, Ctss, Nopchap1, Tmem131l, Ddx17, Ddx21, Ddx39b, Ddx3x, Ddx46, Ddx5, Dgkd, Dgkz, Dhx15, Dhx9,
Dicer1, Dlst, Dmxl1, Dnmt1, Dnttip2, Dync1h1, Eef1a1, Eef1b2, Eef1g, Eif2s1, Eif2s3x, Eif3a, Eif3c, Eif3f, Eif4b, Eif4e, Eif4g1, Eif4g2, Eif4g3, Eif4h, Eif5, Eif5a, Entpd5, Erdr1x, Erh,
Etf1, Ewsr1, Fam120a, Fau, Fbl, Fcgr2b, Fcrla, Fkbp5, Fnbp4, Foxf2, Fth1, Ftsj3, Fubp1, Fus, Gabpb2, Gapdh, Gclc, Gm10275, Gm15387, Gm15459, Gm21092, Gm29216, Gm4631, Gm5641, Rps7-ps3,
Gm7536, Gmps, Gnai2, Gnas, Gnl3, Gnptab, Got2, Grk6, H2-Aa, H2-Ab1, H2-D1, H2-Eb1, H2-K1, H2aj, H2ax, H3f3a, H3f3b, Hcfc1, Hdgf, Hectd1, Herpud1, Hint1, Hip1r, Hmga1, Hmgb1,
Hmgn1, Hnrnpa0, Hnrnpa2b1, Hnrnpa3, Hnrnpab, Hnrnpd, Hnrnpdl, Hnrnpf, Hnrnph1, Hnrnpk, Hnrnpl, Hnrnpm, Hnrnpu, Hnrnpul1, Hsp90ab1, Hsp90b1, Hspa5, Hspa9, Hspd1, Huwe1, Iars2, Ighd, Ighm, Ighv1-55, Ighv6-3,
Igkc, Igkv1-117, Igkv3-7, Igkv4-50, Ikzf1, Inppl1, Ipo5, Ipo7, Irag2, Itga4, Itgb1, Ivns1abp, Kpnb1, Ktn1, Lamp1, Larp1, Lars2, Lcp1, Ldha, Lgmn, Lman2, Lsp1, Luc7l2, Luc7l3, M6pr,
Man2a2, Map4k1, Mat2a, Matr3, Maz, Mbnl1, Mcm6, Mcoln2, Mdm4, Mef2d, Mia2, Mif, Miga1, Mki67, Mlec, Mogs, Ms4a1, Msn, mt-Co1, mt-Co2, Mta1, Mtdh, Mtpn, Myc, Myo5a,
Naa15, Nap1l1, Napsa, Nedd4, Nin, Nisch, Nktr, Noc2l, Nolc1, Nop53, Nop56, Nop58, Npc2, Npepl1, Nphs1, Nsd1, Nsun2, Nucks1, Nucleolin, Nup155, Nup210, Nxf1, Oaz1, Odc1, Ogt,
Otud4, P4hb, Pa2g4, Pabpc1, Pabpc4, Papola, Pax5, Pcbp1, Pcbp2, Pdia3, Pdia6, Pdk1, Pfn1, Pgam1, Phb2, Gpi1, Pigt, Plxnb2, Pnisr, Pnn, Polr2a, Pom121, Ppan, Ppia, Ppm1g,
Ppp1r15b, Ppp4r3a, Prkacb, Prpf38b, Prpf39, Prpf40a, Prpf8, Prrc2a, Prrc2c, Psap, Psmd8, Psme3, Ptbp1, Pten, Ptma, Ptp4a2, Ptp4a3, Ptpn6, Ptprc, Ptprcap, Pum2, Rack1, Ralgps2, Ran, Ranbp2,
Rapgef1, Rbbp6, Rbbp7, Rbm25, Rbm3, Rbm33, Rbm38, Rbm39, Rcc2, Rcor1, Rcsd1, Reln, Rfx7, Rnps1, Rpl10, Rpl10a, Rpl11, Rpl12, Rpl13, Rpl14, Rpl15, Rpl17, Rpl23, Rpl23a, Rpl27,
Rpl27a, Rpl28, Rpl29, Rpl3, Rpl31, Rpl32, Rpl36, Rpl36a, Rpl4, Rpl41, Rpl5, Rpl7a, Rplp2, Rpn1, Rpn2, Rps10, Rps11, Rps13, Rps16, Rps17, Rps2, Rps20, Rps23, Rps24, Rps25,
Rps27rt, Rps29, Rps3, Rps3a2, Rps6-ps4, Rps7, Rps9, Rrp1b, Rsl1d1, Rsrp1, Safb, Scaf11, Scd1, Scd2, Sdad1, Sdha, Sec61a1, Sel1l, Serbp1, Serinc3, Serp1, Serpinb1a, Set, Setd2, Sf1,
Sf3b1, Sf3b3, Sfpq, Sgpp1, Slc16a1, Slc19a1, Slc1a5, Slc25a3, Slc25a37, Slc25a5, Slc29a1, Slc38a2, Slc3a2, Slc44a2, Slc6a6, Slc7a5, Smc4, Smg1, Smg5, Snn, Snrnp70, Snx2, Son, Sorl1, Sos2,
Srrm1, Srrm2, Srrt, Srsf1, Srsf10, Srsf11, Srsf2, Srsf5, Srsf6, Ssb, Ssr1, Ssr3, Ssrp1, St6galnac4, Strap, Stt3b, Suz12, Swap70, Syncrip, Sypl1, Syvn1, Tardbp, Tcerg1, Tcf3, Tfdp1,
Thap12, Thrap3, Tkt, Tm9sf3, Tmbim6, Tmed10, Tmem123, Tmem229b, Tmem259, Tmpo, Tnfrsf13b, Tnpo1, Tomm20, Topbp1, Tpm3-rs7, Tpr, Tpt1, Traf3, Tram1, Trib2, Trim28, Trp53i11, Tsn, Tspoap1, Ttc14,
Tubb5, Txndc5, Txnip, U2af2, Uba2, Uba52, Ube2d3, Ube2i, Ubtf, Uck2, Ucp2, Uqcrq, Usp7, Wdr43, Xpo1, Xpo6, Ybx1, Ybx3, Ywhae, Zfp207, Zfp36l2, Zfp106, Zfp292

Down-regulated or lower (499):
Itga9, Adgre5, Sars1, Grap2, Sox4, Flnb, Gm28438, Pde2a, Ccne2, Cdc37, Ms4a6b, Capg, Ppp1ca, Clcf1, 2810025M15Rik, Vim, Igf1r, Anks1, Hsp90aa1, Iglc2, Sarnp, Itgam, Gm8797, Uchl1, Rpl27-ps3,
Il2rg, Mid1-ps1, S100a9, Bpifa2, Vps50, Rpl22, mt-Nd1, Akna, Slfn2, Ogdh, Tbc1d2, Bach2, Kdm5d, Fkbp8, Trbc2, Hspe1, Gm12671, Gatb, Cacna1e, Arl5c, Gm12918, Dck, Rgl1, Myl6, Hnrnpa1,
Dynlrb1, Atp6-ps, Rpl7, Pck2, Ppp1ccb, Golm1, Rpl15-ps3, S100a4, Uqcc2, Add2, Ctdsp2, Amy1, Dnah8, Flna, Gm10123, Slc36a4, Rtl5, Rps21, Gm4149, Gm15500, Klhl6, Tspan5, Smarca4, Zbtb9, Kcnk1,
Phyhd1, Ywhab, Enpep, Ccnd3, Atp5pd, Serinc5, Vbp1, Gm15542, Rpsa, Ncf1, Gm9843, Cybb, Pdlim1, Mtch1, Ube2h, Babam1, Il6st, Ogfrl1, Fbxl12, Arhgap10, Ppp1r9b, Lck, Rbbp4, Crybg3, Slc15a2,
Trps1, Gm10443, Lyz2, Cyp27a1, Ubl5, Nans, Btrc, Camk2b, Rd3l, G3bp1, mt-Nd3, Ngp, Zfhx3, Btf3, Stk38, Syne2, Cdkn2a, Mmp9, Gm10384, RP24-560O24, mt-Cytb, Gimap3, Noct, Sorcs2, Rnf130,
Qrfp, Rps27a, Mpnd, Rps15, Kbtbd11, Ube2b, Col5a3, Hmgb2, Padi4, Bahcc1, Npm1, Sub1, Chordc1, Top2a, Aurkaip1, Hmgn2-ps, Ms4a4b, Rps4x, Sox13, Ptgr1, Slamf7, Dnaja1, Kdm1b, Dap3, Hbb-bs,
Hba-a1, Tbca, Rps26, Psme4, Rpl31-ps8, Nhp2, Rnf34, Atp1a3, Eef2, Prdx3, Gm15427, Idh2, Lmtk2, Acadvl, Sell, mt-Nd4, mt-Nd6, Rpl8, Dock8, Retnlg, Gm12191, Plin3, Rps3a1, Gm10359, Pcna,
Gm28661, Ctnna1, Ddx3y, mt-Atp6, Tspan13, Rfc4, Pkm, Ctps2, Uba52rt, Bst1, Wdfy3, Rpl24, Cnp, Fen1, Rassf4, Ehd2, Atp1b1, Neurl3, Podxl, Hsd17b10, Irf1, Gkap1, Lrp5, Gimap4, Spn,
Xylt1, Il9r, Ccdc22, Capza1-ps1, Smr3a, Anxa1, Ptpn7, Rplp0, RP23-281F13, Uqcrh, Cpm, Nes, Ly6d, Rbm24, Map3k15, Mpo, Cd47, Camp, Me3, Lcn2, Rpsa-ps10, Cited1, Iglc3, Calm2, Palm,
Sh3rf1, Bckdk, Drg1, Tcp11l2, Mrpl49, Tjp2, Rpl9-ps7, Gm9794, H6pd, Gm10163, Tpt1-ps3, Eif3i, Btg2, Jchain, Xlr4b, Ipcef1, Nav2, Ssh2, Casp3, Mt1, Tuba1a, Acp5, Gm10175, Xrcc6, Padi2,
Mmp8, Atp5pf, Kmo, Ift22, Rps23-ps1, Atp5mk, Ltb, Hsph1, Gm4332, Gm13461, Cops6, Rpl22l1, Sgip1, Fxyd5, Ltf, Rpl35a, Gm7336, Dock10, Gnb2, Chil3, Rpl21, Sting1, Rps6, Pik3cd, Col25a1,
Ets2, Bdh1, Rps13-ps2, Gabarap, Gfra1, Snapc5, Slc38a6, Rrm2b, Sash3, E2f2, Ifi47, Cacna1i, Kif21b, Atp1b3, Naxe, Gas7, Cpt1a, mt-Atp8, Gm2a, Rpl37, Sec61b, Carhsp1, Gm4366, Mib1, Pkp4,
Dnajb1, Robo1, Rpl36a-ps2, Rnh1, Luzp1, Rgs2, Lta4h, Uty, Rpl39-ps1, Aim2, Ncf2, Cd244a, Csrp2, Tcf7, Diras2, Rab31, Lmo7, Fam32a, Alox5ap, Sapcd1, Sdhb, Mzb1, Rdh12, Aldh3b1, Rin3,
Gm10076, Acss1, Aip, Supt4a, Utrn, B4galt1, Gm28439, Tmsb4x, mt-Nd2, Tifa, Pak1, Rpl39, Akr1b1, Dgka, Plekhg3, Rpl19, Arl4c, Grap, mt-Nd4l, Gm15501, Tcf4, Klf3, Nnt, Endou, Smcr8,
Cnksr3, Eif4a-ps4, Rpl18a, Gm9797, Fbxo5, Col27a1, Tmem255a, Pcmtd1, Satb1, mt-Nd5, Hspa8, Adcy7, Eif3k, Ehd3, Hdac8, Bcor, Psma5, Apex1, Arid5a, Spata13, Tifab, Mxd4, Sh3bgrl3, Islr2, Trio,
Rps14, Rpl13a, Gramd2b, Notch1, Tpm3, Lzts2, Bmpr1a, Nfam1, Zkscan17, Rpl30, Bud31, Mknk2, Trp53inp1, Cd52, Haus3, Trbc1, Abracl, Ppp1r18, Rps18, Rps27l, Gng10, S100a8, Ccdc180, Gpd1l, Alpl,
mt-Co3, Cd8b1, Lef1, Ifitm6, 5830417I10Rik, Adgrl2, Rpl9, Tmem106b, Use1, Tep1, Fundc2, Iqgap2, Mical3, Rpl10a-ps1, Rpl6, Cyfip1, Ssbp2, Ablim1, Snrpd3, Igfbp4, Dnmt3a, Uba1, Rag1, Gmfg, Limd2,
Rps13-ps1, Mta3, S100a6, Cdc42ep3, Cdc6, Mtor, Ubb, Thy1, Tanc1, Rpl10-ps3, Paics, Ptger4, Tfrc, Rpl26, Neil1, 2900026A02Rik, Pkig, Vsir, Mpp1, Shisa5, Il7r, Ddb1, Tuba1b, Cdc25b, Cplx2,
Bhlha15, Tnfrsf19, Cd177, Tmem71, Gpat3, Ldlrap1, Rps8, Elk3, Rps28, Arhgap9, Ncbp2, Lxn, Rps12, Ubc, Cpne3, Rplp1, Aldh1b1, Ugcg, Map4k4, Cecr2, Rps27, Gm14648, Ifi209, Ly6c2, Cerk,
Eif2s3y, Hmmr, Uhrf1, Hba-a2, Gm21742, Gm10288, Lgals1, Slc2a6, Ccm2, Mt2, Bcorl1, Mob4, Ccl9, Mrps21, Plxdc1, Ctdspl, Rps27a-ps3, Tnfaip8l2, Pde8a, Ebf3, Gm8355, Il16, Pin1, Plac8

Study: GSE67113
